Organism: Rattus norvegicus
Source: Enrichr library TG GATES 2020
Set type: genes differentially expressed in rat or human cells and tissues after a compound
Resource: https://toxico.nibiohn.go.jp/english/

Genes (632):
Fbxo46, Stab2, Ugp2, Akap11, Itih2, Bpgm, Cdc42ep4, Phlda3, RT1-CE1, Crebrf, Son, Enpp2, Lrtm2, Neurl1, Edc3, Vps13b, Slc26a1, Nherf1, Apool, Vegfb, Lyve1, Igtp, Psat1, Hadhb, Plekhb1,
Alas2, ALDR5, Rapgef5, Myo16, Ppp2r1b, Efna5, Pla1a, Rnf128, Dsc2, Wipf1, Nupr1, Prss32, Simc1, Lrrc10b, Slc27a5, Aldh1b1, Adora1, Gpr150, Spsb4, Rnd2, Samd8, Snx16, Tm9sf3, Prrt4, Akr1c1,
RGD1311745, Atp8b1, Hemgn, Ppia, Cdr2, Tzmp1, Ggcx, Lox, Ackr5, Adh4, Idua, Pcolce, Mest, Tc2n, Tkfc, Cyp4a1, Tff3, Rgs16, Zfp523, Lpin2, Klhl24, Csgalnact1, Mocs1, Klkb1, Atg16l2,
Megf8, Ifitm3, Tbr1, Gas6, Cdc20, Mcm4, Pik3c2g, Nuf2, Acat2, Il6st, St6galnac4, Sdr39u1, Plxnb1, P4ha1, Pdcl3, C1qtnf4, Lgr4, Slf2, Phtf2, Cetn2, Scly, Adss1, RT1-CE5, Erg28, Ttyh3,
Ipo11, Gjd3, Lin54, Zbtb39, Slc13a4, Slc67a2, LOC134484068, Ltbp1, Map3k4, Cand2, Thbd, Gnmt, Caprin1, Slc6a6, Serpina11, Vsig10, Gys2, Slc39a14, Decr1, Caprin2, Hyls1, Slc25a25, Cd9, Aldoa, Slc34a2,
Tmed3, Eipr1, Inhbe, Acer2, Zswim6, Rrbp1, Chrna6, Odc1, Dapk1, Pfdn6, Bkgd, Cdh22, Rerg, Icoslg, Abcg5, Dpy19l3, Junb, Slbp, Fbn1, Mga, Procr, Chchd4l1, Slc44a1, Rnpepl1, Ctss,
Agpat2, CALM5, Uroc1, Npdc1, Avl9, Rt1-ec2, Plet1, Ankrd44, Baz1a, Cd4, Vnn1, Dffa, Atp2a3, Sufu, Tom1l3, Ppara, Ass1, Inmt, Ccl21, Cbarp, Tsku, Xdh, Usp4, Per2, Tesc,
Cmya5, Aamp, Drc8, Fads2, Ldhb, Slc4a1, Aldh1a1, LOC290071, Nup58, Cd63, Rhobtb3, Cotl1, Pdlim2, Aldh1a7, Tm7sf2, Ndufaf4, Qpct, Slc4a4, Acat1, Maf1, Cldn10, Klf4, Dst, Zfp648, Klf3,
Atp6v0e2, Edem1, Corin, Sh3bp5, Rrp7a, Ggta1, Ifit1, Dmgdh, Lrrc7, Psmb9, Enc1, Arpc1b, Il7, Slc25a24, Vim, Wfdc10a, Prodh1, S100a9, Jak3, Tmem79, Klf10, Vwa8, Pabpc4, Serpinf2, Naprt,
Rragd, Pptc7, Serpinb9, LOC102546572, Cfh, Tulp3, Cd48, Specc1l, Rtn4rl2, Ppih, PRSS43, Wfdc21, Zkscan1, Lgals3bp, Itih4, Rrs1, Clec9a, LOC102550606, Gnptab, Cnppd1, Cpne8, Sema4a, Pcsk6, Cyyr1, Cgn,
Klrg1, Filip1l, Atp5if1, Elapor1, Spc24, Adam22, Srsf1, Gpr146, Igfbp1, Ssr1, Ano6, Dnajb5, Anpep, Xpnpep2, Tfpi, Ramp2, Cars1, Zcchc8, Cnpy3, Lepr, Ccnl2, Csf1r, Jam3, Rarg, Ybx3,
Btg2, Acot2, F5, Selenbp1, Ube2o, Crym, LOC102550781, Mab21l3, Ubxn2a, Rab5c, Krt4, Adora2a, Rabgef1, Bcl6b, Mak16, Plbd1, Atp8a1, Cblb, Il6r, Egr1, Rbfox3, Tmcc2, Adipor2, Mup4l1, Casp4,
R3hdm2, Aqp7, Ndc1, Ucp2, Coq10a, Gls2, Csrp1, Pctp, Rbfa, Lurap1l, Dusp1, Abcc9, Insig1, Bag3, Cyp51, Insig2, Snph, GM50478, Mapt, Plec, Tmem98, Alx1, Serpina3n, Kcnj15, Trpm4,
Jchain, Cct6a, Ccnd1, Trim47, Heatr4, Cdh11, P2ry2, Cyp26b1, Ahsp, Hamp, Inhba, Mdfic, Reln, Ca4, Mau2, Txndc5, Slfn3, RT1-Db1, mt-Co1, Arsb, Resp18, Aig1, Cldn5, Mcf2l, St8sia1,
Prxl2b, Cavin2, Rcn1, Eri2, Albfm1, Abtb3, Abcg2, Rcan1, Jam2, Gfra3, Ltc4s, Slc30a3, Pabpc1, Stard7, Sqle, Slc25a12, Dram1, Epb41, Pm20d2, Pf4, Fkbp11, Cyp2d4, Etv2, Rbm38, Gramd2b,
Pabpc1l2a, Gss, Capn5, Hcn4, Gpnmb, Abca1, Nucb2, Pdcd4, Pla2g2a, Acp5, Il1rn, Slc9b2, Il1rap, Ca3, Hao2, Dzip3, Gpt, Gaa, LOC102554026, Ca8, Dlgap1, Eprs1, Mgst3, Amacr, Lbhd2,
Acsm2, Prkra, Slc14a2, Prelid2, Slco1a6, C1h11orf24, Gatm, Notch4, Arhgef26, Slc13a3, Ubxn8, Akr1c8, Ip6k2, S100a8, Hacd2, Ifnar2, Klf6, LOC100909928, Gbp2, Nap1l1, Ppfia4, Cdc25b, Tnfrsf9, Tent5c, Tmt1b,
Zfp212, Grin1, Macf1, St3gal4, Sh3bgr, Fam13a, Stac3, Zpbp2, Cnrip1, Rab30, Ces1d, Tfrc, Igfals, Pklr, Slc16a13, Cd47, Skil, H2ax, Bpifb1, Eng, Steap3, Prmt7, Stat3, LOC100912577, Esm1,
Plau, Cacnb2, Cpt1a, Miox, Gstt1, Tmem144, Fstl1, Alox15, Lbp, Ehhadh, Ttc36, Fam117a, Repin1, Rmdn2, Otx1, Cyp3a9, Lgals3, Fabp7, Mgll, Mturn, Il15, C4bpa, Slc25a21, Rgs5, Ednrb, Ebpl,
Cdk5r2, Akr1c12, Dym, Crybg2, Vwf, Dnph1, Tufm, Tkt, Snhg11, Osbpl1a, Nxph1, Cebpd, Selenoh, Hoxd1, Pigq, Topbp1, Sc5d, Cav2, Tom1l2, Sec11c, Yipf1, Kng2, Mindy2, Paqr4, Sgsm3,
Tle1, Eci1, Cfi, Cd5l, Col5a2, Idi1, Col11a1, Asah1, Slc35e4, Hyal3, Dram2, Fgl1, Hsd11b2, Ssx2ip, Smarca2, Fhl1, Tmem176a, Panx1, Rsad2, Nudt14, Stard5, Tuba4a, Hinfp, Rgs4, Spink1,
Fa2h, Gstt3, Rhoc, C4bpb, Ddc, Snap25, Cyp2t1, Mt2, Ccer2, Snx33, Bpifb4, Adora2b, Narf, Dnajb6, Col4a1, Plin2, Atrn, Maged1, Slc19a2, Ralb, Cd38, Lrrc8c, Cbfb, Creg1, Fcgr2b,
Ppp2r2a, Zfp36l2, Ethe1, Pdxkl1, Ptprs, Tfr2, Bace2, Selp, Elk3, Rhd, Ermp1, Lpl, Serpina7, Spice1, Acer3, Meis1, Adam10, Cry1, Dcxr, Rab5b, Macrod1, Lpin1, Agpat3, Pex19, Ube2e1,
Purb, F8, Exoc1, Ebna1bp2, Slc38a2, Steap4, Npc2, Ildr2, Cxcl1, Nfix, Bnip3, Crem, Slc6a17, Kcnk5, Mif, Tafa1, Slc7a7, Nr1d2, Ifit2, Tfec, Mfge8, Nrep, Atad3a, Sik2, Fzd4,
Hbb-b1, Dcn, Slc39a4, Nrbp2, Aldh1l1, Scap, Sri, Fut4, Gucy1b2, Gosr2, Hexd, Zcchc7, Nampt, Rapgef4, Krt79, Tmem108, Rem2, Cryl1, Cdc73, Frzb, Akr7a3, DYNLT1A, Mx2, Nat8, Ankrd10,
C1S1, Spidr, C1qtnf1, Slc22a4, Asah2, Ackr4

Gene list: 28d IBU
